Organism: Rattus norvegicus
Source: Enrichr library Drug Perturbations from GEO
Set type: genes differentially expressed after treatment with a drug or compound
Resource: http://www.ncbi.nlm.nih.gov/geo/

Up-regulated or higher (445):
A2m, A3galt2, Ace, Acp5, Acta2, Adamts1, Agpat2, Ahnak, Aldh1a2, Alox5ap, Angpt2, Anpep, Anxa1, Anxa2, Anxa4, Apobec1, Aqp1, Arhgdib, Arl11, Arpc1b, Asf1b, Aspg, Atf3, Atf5, Aurkb,
Bcl2a1, Bgn, Birc5, Bmp7, Bst2, Bub1, C1qa, C1qb, C1qc, C1r, C1s, C2, C4a, C5ar1, Calca, Calcb, Capg, Carhsp1, Cavin3, Ccl2, Ccl3, Ccl6, Ccl7, Ccn2, Ccn5,
Ccna2, Ccnb1, Ccnb2, Ccnd1, Cd14, Cd37, Cd44, Cd53, Cd63, Cd68, Cd74, Cdc42ep5, Cdca3, Cdca8, Cdk1, Cdkn3, Cdt1, Ceacam1, Cfd, Ch25h, Chdh, Ckap2, Cks2, Cldn2, Clec12a,
Clec4a1, Clec4a3, Clec7a, Clic1, Clic4, Cln5, Cltrn, Cmtm7, Cndp1, Cnih4, Col1a2, Col3a1, Col4a1, Col6a2, Col8a2, Cp, Crabp2, Crhbp, Crip1, Crispld2, Csf2ra, Cth, Ctsc, Ctsk, Ctsz,
Cxcl1, Cxcl16, Cybb, Dab2, Ddah1, Dnase2, Dok5, Eci3, Ect2, Ehd2, Eif4ebp1, Emp1, Emp3, Eng, Epcam, Eva1b, F5, Fam111a, Fam167a, Fbln2, Fcer1g, Fcgr1a, Fcgr2b, Fcgr3a, Fcnb,
Fcrl2, Fermt3, Fgl2, Fgr, Fhl3, Fkbp10, Flna, Flnc, Fn1, Folr1, Folr2, Fos, Fosb, Fosl1, Foxj1, Fxyd2, Fxyd5, Gadd45a, Gadd45b, Gadd45g, Gal, Gbp2, Gcnt2, Glipr1, Glycam1,
Gmfg, Gngt2, Gpd1, Gpnmb, Gprc5a, Gpx1, Grifin, Gsap, H19, Hbegf, Hck, Hcls1, Hcst, Hmgb2, Hmox1, Hspa2, Hspb1, Hspb8, Icam1, Ier2, Ier3, Ier5l, Ifi27l2a, Ifi30, Ifitm1,
Ifitm10, Ifitm2, Ifitm3, Igfbp2, Igfbp3, Igsf6, Il10rb, Il13ra1, Il17ra, Il18, Il1r2, Il2rg, Inmt, Irf8, Islr, Itgal, Itgam, Itgb2, Kdelr3, Kif18b, Kif22, Kifc1, Klf4, Klf6, Klhl40,
Klk6, Kng2, Kpna2, Lbp, Lcn2, Lcp1, Lgals1, Lgals3, Lgals3bp, Lilrb4, Litaf, Lmna, LOC100362543, LOC100365118, LOC100910973, LOC100912446, LOC363715, Fcgr2al1, Cfap300, LOC684841, Tcim, LOC688090, Lox, Lrg1, Lsp1,
Lst1, Ltbr, Lxn, Ly86, Ly96, Lyve1, Lyz2, Mafb, Maff, Mall, Mapkapk3, Mboat1, Mcm2, Mcm3, Mcm5, Mcm6, Mcub, Mdfic, Mdk, Melk, Mfap4, Mfrp, Coxfa4l3, Mgp, Mgst1,
Mgst2, Mmp12, Mmp19, Mmp9, Mrc1, Ms4a6a, Ms4a6bl1, Msn, Mt1a, Mt2, Mustn1, Mvp, Myc, Mycbp, Myl12a, Myl9, Myo1e, Myo1f, Ncan, Ncf4, Nes, Nfkbia, Niban2, Ninj1, Nkain1,
Nol3, Npy, Nt5dc2, Nubpl, Nudt7, Nusap1, Otulinl, P3h4, Nupr1, Pawr, Pclaf, Pctp, Pdlim1, Pdlim2, Pdlim4, Pdlim7, Pdpn, Penk, Pf4, Pgpep1, Piezo1, Pimreg, Pla1a, Pla2g4a, Pla2g5,
Plac8, Plau, Plce1, Plin2, Plin3, Plp2, Pmepa1, Pnoc, Postn, Ppic, Ppp1r18, Ppp1r36, Prc1, Procr, Pros1, Psmb8, Psmb9, Ptbp1, Ptgs2, Pthlh, Ptpn6, Pttg1, Pvr, Pycard, Rab13,
Rab32, Rac2, Racgap1, Rassf4, Rbm47, Rbms1, Rbp1, Ret, Card19, RGD1309362, Rhoc, Rin3, Ripk3, Rnaset2, Rnh1, Rprm, Rras, Rrbp1, Rrm2, RT1-A3, RT1-Bb, RT1-Da, RT1-Db1, RT1-DMb, Runx1,
S100a10, S100a11, S100a3, S100a4, S100a6, S1pr3, Sapcd2, Sbno2, Scn7a, Sdc1, Serpina11, Serpina3n, Serpinb1a, Serpinb2, Serpine1, Serpinf1, Serping1, Shc1, Skap2, Sla, Slamf9, Slc13a4, Slc39a1, Slc4a2, Slc66a3,
Slc7a7, Slco1a5, Slfn9, Slpi, Smagp, Sostdc1, Sox11, Sox7, Sphk1, Spp1, Sprr1a, Spry1, St14, Stac2, Stat3, Stbd1, Steap1, Stk10, Stom, Tac1, Tagln, Tagln2, Tcf19, Tfpi2, Tgfb1,
Tgfbi, Tgif1, Tgm2, Timp1, Tinagl1, Tlr8, Tm4sf1, Tmbim1, Tmem100, Tmem252, Tmem37, Tmsb15b2, Tnc, Tnfrsf12a, Tnfrsf1a, Tnip2, Top2a, Tor3a, Tpm4, Trh, Trim25, Trim47, Trip13, Tsku, Tspo,
Ttr, Tubb6, Tyrobp, Ube2c, Ube2l6, Ugt1a7c, Uhrf1, Unc93b1, Ung, Upp1, Vasp, Vat1, Vav1, Vgf, Vim, Vwa1, Vwf, Wnt10a, Xdh, Zfp36

Down-regulated or lower (155):
Tnnc2, B3gat2, Jph1, Kifc2, Gdf10, Prkcg, Myo5b, Aldh1a1, Lix1, Zdhhc23, Grm7, Gpt, Nmb, Epb41l3, Frzb, Cpne6, Dzip1, Dgkb, Fcho2, Mro, Coq2, Trpc1, Cwc25, Il16, Nhlh1,
Gzmm, Extl1, Lin7b, Scn3b, Map2k6, Gjb6, Arhgef25, Agt, Itpka, Plk5, Htr1a, Orc4, Neurod6, Slc6a1, Olfm3, Kank4, Fibcd1, Kcnip2, Kcnc1, Ca11, Gabra5, Rab26, Cyp46a1, Pcdh19, Npy1r,
Col11a2, Rasd2, Nadk2, Cadps2, Nell1, Klk8, Cplane1, Cacna2d1, Cbs, Flrt3, Slc24a2, Itih3, Ttpa, Lhx9, Snhg11, Sult1d1, Slc7a10, LOC100363855, Rnf180, Trhde, Clcn2, Nrip1, Pnck, Dgkg, Mlip,
Adam11, Slit1, Matk, Zfp365, Zc3h6, Camkk1, Kcnk4, Lamp5, Sidt1, Serpini1, Esyt3, Chrd, Epha4, Chrm4, Pcdh20, Ryr3, Syt17, Camkv, Inhbb, Mtus2, Pnlip, Nkain4, Aifm3, Ccn3, Kctd4,
Adhfe1, Fcho1, Zfr2, Wfs1, B3galt5, Ano3, Kcnip4, Icam5, Kit, Opalin, Sorl1, Sphkap, Vwa5b2, Cyp4f4, Tp53bp2, Gria2, Synpr, Plcxd2, Nlgn1, LOC100912093, Sfxn4, Slc25a18, Rasal1, Wnt4, Syt1,
Elavl4, Slc9a5, Cacng3, Catsperz, Unc80, Grin1, Kcnd2, Galnt18, Nkiras1, Shisa7, Ccp110, Plcb1, Itpr1, Efnb3, Abcd2, Tle2, Ankrd63, Dusp15, Ltk, Neurod1, Tlcd1, Thsd7b, Siglecf, Fxyd7, Bhlhe22,
Htr5b, Dgkh, Ntf3, Shroom2, Lmo3

Set: soman 7305 rat GSE13428 sample 2637
Study: GSE13428
